# CPC015 ASC 24H-biperiden hydrochloride-10.0

Organism: Homo sapiens
Source: Enrichr library LINCS L1000 Chem Pert
Set type: genes differentially expressed after treatment with a drug or compound
Resource: https://clue.io/

Up-regulated or higher (48):
- AP2S1 (adaptor related protein complex 2 subunit sigma 1)
- BTN2A2 (butyrophilin subfamily 2 member A2)
- CEP104 (centrosomal protein 104)
- COPS7B (COP9 signalosome subunit 7B)
- CXCR4 (C-X-C motif chemokine receptor 4)
- DNAJB2 (DnaJ heat shock protein family (Hsp40) member B2)
- DTNA (dystrobrevin alpha)
- FAH (fumarylacetoacetate hydrolase)
- GMFB (glia maturation factor beta)
- HAVCR1 (hepatitis A virus cellular receptor 1)
- IGHMBP2 (immunoglobulin mu DNA binding protein 2)
- ITGB1BP1 (integrin subunit beta 1 binding protein 1)
- ITGB1BP2 (integrin subunit beta 1 binding protein 2)
- ITGB2 (integrin subunit beta 2)
- ITGB5 (integrin subunit beta 5)
- KAT8 (lysine acetyltransferase 8)
- L1CAM (L1 cell adhesion molecule)
- LHCGR (luteinizing hormone/choriogonadotropin receptor)
- MAP2K2 (mitogen-activated protein kinase kinase 2)
- MEIS3P1 (Meis homeobox 3 pseudogene 1)
- MT1G (metallothionein 1G)
- MTMR7 (myotubularin related protein 7)
- MVB12B (multivesicular body subunit 12B)
- NBR1 (NBR1 autophagy cargo receptor)
- NCR3 (natural cytotoxicity triggering receptor 3)
- NPEPL1 (aminopeptidase like 1)
- NR4A2 (nuclear receptor subfamily 4 group A member 2)
- NRXN2 (neurexin 2)
- NSUN6 (NOP2/Sun RNA methyltransferase 6)
- NUDT18 (nudix hydrolase 18)
- PACC1 (proton activated chloride channel 1)
- PARD3 (par-3 family cell polarity regulator)
- PLSCR2 (phospholipid scramblase 2)
- PPP1R14B (protein phosphatase 1 regulatory inhibitor subunit 14B)
- PRNP (prion protein (Kanno blood group))
- PTMA (prothymosin alpha)
- REEP4 (receptor accessory protein 4)
- SEC23A (SEC23 homolog A, COPII component)
- SERPINB13 (serpin family B member 13)
- SLC29A1 (solute carrier family 29 member 1 (Augustine blood group))
- SRC (SRC proto-oncogene, non-receptor tyrosine kinase)
- SULT1E1 (sulfotransferase family 1E member 1)
- TM4SF1 (transmembrane 4 L six family member 1)
- UCP3 (uncoupling protein 3)
- UTP25 (UTP25 small subunit processome component)
- VEGFA (vascular endothelial growth factor A)
- ZNF10 (zinc finger protein 10)
- ZNF407 (zinc finger protein 407)

Down-regulated or lower (48):
ABCC6, ABCF3, AMZ2, ANKRD12, AP3D1, APOC4, ASAP3, ASGR2, ASMT, BFAR, BIRC2, BRCA2, BUB1, C6orf62, CD27, CD33, CD53, CD55, CD81, CDC25B, CHKA, CLDN18, COLGALT2, DPT, EIF3M,
ELAVL4, EPS8, ESRP2, FASTKD1, FLJ42627, GHR, GTF2H3, H2AC11, HOXA6, HPCAL4, IGFBP1, ITGB3, NPBWR2, NR2F6, NTRK2, NUP133, PMP22, PMPCA, PNLIPRP2, RADX, RARB, ST3GAL6, STIMATE
